# LJP005 MCF10A 24H-GSK-1059615-3.33

Organism: Homo sapiens
Source: Enrichr library LINCS L1000 Chem Pert
Set type: genes differentially expressed after treatment with a drug or compound
Resource: https://clue.io/

Up-regulated or higher (141):
ABCC3, TXNIP, IGBP1, SLC35E2B, ASPN, NEAT1, TNS1, GRN, GABARAPL1, FOXO3, SAT1, CFD, ANKRD10, SLC7A7, SYT17, AQP1, KLHL24, NFE2L1, TNS3, BNIP3L, ST6GALNAC2, WDR45, SH3BGRL, RASGRP1, ERBB4,
GJA1, COL3A1, P4HTM, INSR, CXCR4, COL1A1, ST6GAL1, ZBTB16, GHR, MED13L, FBLN1, PLIN2, OPTN, CD99, DKK3, SYNE2, PNRC1, NNMT, PTK2, HPGD, STK38L, HMOX1, MAOA, FAXDC2, IFITM1,
LRRC1, BTG1, RNASE4, PIK3IP1, HBP1, MAP1B, CTDSP2, H2BC5, PLPP3, SELENOP, SERPINF1, MAGED2, EPS8, SULF1, FBLN2, DEPP1, AREG, ALDH6A1, CD59, NAV2, C1orf54, TMT1A, NDRG1, C14orf132, CST1,
TPP1, CITED2, VAT1, MXRA5, CRYBG1, GBP2, THBS2, AKR1C2, SOX4, YPEL5, STON1, ITGBL1, GATA3, ADA2, FOXO4, DNAJB2, TSC22D3, TLE2, PLAAT3, FBN1, DDAH2, CBLB, NRN1, MXI1, CFLAR,
TRIM22, H2AC6, NUPR1, HDAC6, VCAN, EFEMP2, EFNA1, RNASET2, TFPI, COL10A1, USP6NL, FABP4, APOD, LTBP1, BCL6, RARRES1, ANK3, RGCC, CDKN1B, GAA, HLA-E, CCNG2, MYO5C, LXN, IDS,
ITGA10, ERBB2, GLUL, ACKR3, EFEMP1, WDTC1, GSN, ACTMAP, PECAM1, SCPEP1, SLC1A1, CDK19, CALCOCO1, BBS1, PDCD4, GUSBP3

Down-regulated or lower (129):
- CTSC (cathepsin C)
- H4C3 (H4 clustered histone 3)
- SKP2 (S-phase kinase associated protein 2)
- ECI2 (enoyl-CoA delta isomerase 2)
- NOLC1 (nucleolar and coiled-body phosphoprotein 1)
- C1QBP (complement C1q binding protein)
- CDK4 (cyclin dependent kinase 4)
- INPP5A (inositol polyphosphate-5-phosphatase A)
- PDSS1 (decaprenyl diphosphate synthase subunit 1)
- EMG1 (EMG1 N1-specific pseudouridine methyltransferase)
- CCT5 (chaperonin containing TCP1 subunit 5)
- HSPA8 (heat shock protein family A (Hsp70) member 8)
- PHLDA1 (pleckstrin homology like domain family A member 1)
- TNC (tenascin C)
- FEN1 (flap structure-specific endonuclease 1)
- HSPE1 (heat shock protein family E (Hsp10) member 1)
- ENO1 (enolase 1)
- TIMM8B (translocase of inner mitochondrial membrane 8 homolog B)
- SCGB2A1 (secretoglobin family 2A member 1)
- DUSP6 (dual specificity phosphatase 6)
- CYCS (cytochrome c, somatic)
- HSPH1 (heat shock protein family H (Hsp110) member 1)
- PCNA (proliferating cell nuclear antigen)
- NUP98 (nucleoporin 98 and 96 precursor)
- YRDC (yrdC N6-threonylcarbamoyltransferase domain containing)
- ELOVL6 (ELOVL fatty acid elongase 6)
- MRPL12 (mitochondrial ribosomal protein L12)
- NME1 (NME/NM23 nucleoside diphosphate kinase 1)
- CACYBP (calcyclin binding protein)
- GLIPR1 (GLI pathogenesis related 1)
- KRT6B (keratin 6B)
- LCN2 (lipocalin 2)
- HSPD1 (heat shock protein family D (Hsp60) member 1)
- EIF4EBP1 (eukaryotic translation initiation factor 4E binding protein 1)
- NOP16 (NOP16 nucleolar protein)
- SFN (stratifin)
- RFC2 (replication factor C subunit 2)
- FOSL1 (FOS like 1, AP-1 transcription factor subunit)
- SCARB1 (scavenger receptor class B member 1)
- TFRC (transferrin receptor)
- ABCE1 (ATP binding cassette subfamily E member 1)
- PARP2 (poly(ADP-ribose) polymerase 2)
- HSPA1A (heat shock protein family A (Hsp70) member 1A)
- LAPTM4B (lysosomal protein transmembrane 4 beta)
- SDC1 (syndecan 1)
- SNRPB (small nuclear ribonucleoprotein polypeptides B and B1)
- HSP90AA1 (heat shock protein 90 alpha family class A member 1)
- MLLT11 (MLLT11 transcription factor 7 cofactor)
- GINS1 (GINS complex subunit 1)
- LRRC59 (leucine rich repeat containing 59)
- PI3 (peptidase inhibitor 3)
- HNRNPAB (heterogeneous nuclear ribonucleoprotein A/B)
- PHB1 (prohibitin 1)
- BOP1 (BOP1 ribosomal biogenesis factor)
- BAG2 (BAG cochaperone 2)
- GINS2 (GINS complex subunit 2)
- CDC25A (cell division cycle 25A)
- PUS7 (pseudouridine synthase 7)
- TGFA (transforming growth factor alpha)
- CXCL8 (C-X-C motif chemokine ligand 8)
- RUVBL1 (RuvB like AAA ATPase 1)
- HPRT1 (hypoxanthine phosphoribosyltransferase 1)
- TMEM158 (transmembrane protein 158)
- NOP56 (NOP56 ribonucleoprotein)
- ALDH1A3 (aldehyde dehydrogenase 1 family member A3)
- PHLDA2 (pleckstrin homology like domain family A member 2)
- BLMH (bleomycin hydrolase)
- DDX39A (DExD-box helicase 39A)
- ANXA3 (annexin A3)
- EXOSC2 (exosome component 2)
- MAK16 (MAK16 homolog)
- ELP1 (elongator acetyltransferase complex subunit 1)
- SRSF2 (serine and arginine rich splicing factor 2)
- QDPR (quinoid dihydropteridine reductase)
- MCM5 (minichromosome maintenance complex component 5)
- PAICS (phosphoribosylaminoimidazole carboxylase and phosphoribosylaminoimidazolesuccinocarboxamide synthase)
- ADRB2 (adrenoceptor beta 2)
- FJX1 (four-jointed box kinase 1)
- WDR12 (WD repeat domain 12)
- FGFBP1 (fibroblast growth factor binding protein 1)
- RFC3 (replication factor C subunit 3)
- ENC1 (ectodermal-neural cortex 1)
- GALNT3 (polypeptide N-acetylgalactosaminyltransferase 3)
- ODC1 (ornithine decarboxylase 1)
- DTL (denticleless E3 ubiquitin protein ligase adapter)
- CTPS1 (CTP synthase 1)
- POLR3G (RNA polymerase III subunit G)
- MCM10 (minichromosome maintenance 10 replication initiation factor)
- S100A2 (S100 calcium binding protein A2)
- EZH2 (enhancer of zeste 2 polycomb repressive complex 2 subunit)
- PSME3 (proteasome activator subunit 3)
- CCT2 (chaperonin containing TCP1 subunit 2)
- EREG (epiregulin)
- VRK1 (VRK serine/threonine kinase 1)
- MYCBP (MYC binding protein)
- TUBB6 (tubulin beta 6 class V)
- S100A9 (S100 calcium binding protein A9)
- CDC6 (cell division cycle 6)
- MCM4 (minichromosome maintenance complex component 4)
- RRM2 (ribonucleotide reductase regulatory subunit M2)
- PUM3 (pumilio RNA binding family member 3)
- LSM4 (LSM4 homolog, U6 small nuclear RNA and mRNA degradation associated)
- IFRD2 (interferon related developmental regulator 2)
- RRS1 (regulator of ribosome synthesis 1)
- MLEC (malectin)
- WNT5A (Wnt family member 5A)
- POLE2 (DNA polymerase epsilon 2, accessory subunit)
- MCM3 (minichromosome maintenance complex component 3)
- POP5 (POP5 ribonuclease P/MRP subunit)
- MMP9 (matrix metallopeptidase 9)
- SRSF3 (serine and arginine rich splicing factor 3)
- PRPS1 (phosphoribosyl pyrophosphate synthetase 1)
- SRM (spermidine synthase)
- GALE (UDP-galactose-4-epimerase)
- UBE2N (ubiquitin conjugating enzyme E2 N)
- CSE1L (chromosome segregation 1 like)
- LTF (lactotransferrin)
- POLR3K (RNA polymerase III subunit K)
- TNFRSF12A (TNF receptor superfamily member 12A)
- MRTO4 (MRT4 homolog, ribosome maturation factor)
- TRMT11 (tRNA methyltransferase 11)
- PNP (purine nucleoside phosphorylase)
- ATP1B1 (ATPase Na+/K+ transporting subunit beta 1)
- SRSF7 (serine and arginine rich splicing factor 7)
- SLPI (secretory leukocyte peptidase inhibitor)
- CXCL1 (C-X-C motif chemokine ligand 1)
- RANBP1 (RAN binding protein 1)
- PPIF (peptidylprolyl isomerase F)
- NAV3 (neuron navigator 3)
